# CPD001 MCF7 6H-chlorhexidine-10.0

Organism: Homo sapiens
Source: Enrichr library LINCS L1000 Chem Pert
Set type: genes differentially expressed after treatment with a drug or compound
Resource: https://clue.io/

Up-regulated or higher (36):
ACADL, CORO1A, ESRRA, HDC, CALM1, CIB2, DDX27, NR3C2, RGS5, WDR26, SMNDC1, BTF3P11, APC2, DNAL4, COCH, TRPM3, TFDP1, ADH5, ERAP1, DCP1A, C5, TRIM13, NR3C1, EPOR, TMCO1,
NALF2, USP14, CASKIN2, CRYGC, KLK13, SLC27A3, EDA2R, TCERG1, FGF14, CMAS, CCDC33

Down-regulated or lower (19):
ACAA2, ARMH3, CBX8, ESR1, FLT1, G3BP1, GGCX, GNAI3, GNB1L, KNG1, L1CAM, MEST, MLN, MVB12B, NR4A3, PRPF18, TAPBPL, WSB1, ZNF329
